Organism: Homo sapiens
Source: Harmonizome dataset DeepCoverMOA Drug Mechanisms of Action
Set type: drug perturbation
Association: gene-small molecule associations by differential expression of gene following small molecule perturbation
Measurement: protein expression by mass spectrometry

High expression (100):
- PPP1R12B (protein phosphatase 1 regulatory subunit 12B)
- CCDC158 (coiled-coil domain containing 158)
- ZNF92 (zinc finger protein 92)
- RPS25 (ribosomal protein S25)
- ZMYND11 (zinc finger MYND-type containing 11)
- MIGA2 (mitoguardin 2)
- MAGEA12 (MAGE family member A12)
- ZNF431 (zinc finger protein 431)
- ANKRD2 (ankyrin repeat domain 2)
- ANKRD13D (ankyrin repeat domain 13D)
- POLR2I (RNA polymerase II subunit I)
- MED29 (mediator complex subunit 29)
- HNRNPU (heterogeneous nuclear ribonucleoprotein U)
- HGH1 (HGH1 cochaperone)
- TMEM200A (transmembrane protein 200A)
- TRNP1 (TMF1 regulated nuclear protein 1)
- ZSWIM7 (zinc finger SWIM-type containing 7)
- SPC24 (SPC24 component of NDC80 kinetochore complex)
- PCBD1 (pterin-4 alpha-carbinolamine dehydratase 1)
- F3 (coagulation factor III, tissue factor)
- TCHP (trichoplein keratin filament binding)
- PROSER3 (proline and serine rich 3)
- ZNF250 (zinc finger protein 250)
- PPHLN1 (periphilin 1)
- CRPPA (CDP-L-ribitol pyrophosphorylase A)
- BBS7 (Bardet-Biedl syndrome 7)
- MCFD2 (multiple coagulation factor deficiency 2, ER cargo receptor complex subunit)
- HPS4 (HPS4 biogenesis of lysosomal organelles complex 3 subunit 2)
- PXN (paxillin)
- RTL8C (retrotransposon Gag like 8C)
- CLTCL1 (clathrin heavy chain like 1)
- CETN1 (centrin 1)
- MARCHF7 (membrane associated ring-CH-type finger 7)
- TRIM9 (tripartite motif containing 9)
- DHRS13 (dehydrogenase/reductase 13)
- BCL6 (BCL6 transcription repressor)
- UQCRFS1 (ubiquinol-cytochrome c reductase, Rieske iron-sulfur polypeptide 1)
- ZFAND2A (zinc finger AN1-type containing 2A)
- RPE (ribulose-5-phosphate-3-epimerase)
- YY1AP1 (YY1 associated protein 1)
- OPHN1 (oligophrenin 1)
- STC2 (stanniocalcin 2)
- BLOC1S4 (biogenesis of lysosomal organelles complex 1 subunit 4)
- MEGF6 (multiple EGF like domains 6)
- HSBP1 (heat shock factor binding protein 1)
- TRMT44 (tRNA methyltransferase 44 homolog)
- PER2 (period circadian regulator 2)
- CCHCR1 (coiled-coil alpha-helical rod protein 1)
- EGR1 (early growth response 1)
- PFDN1 (prefoldin subunit 1)
- DST (dystonin)
- PLD6 (phospholipase D family member 6)
- EEF1A1P5 (eukaryotic translation elongation factor 1 alpha 1 pseudogene 5)
- TMSB10 (thymosin beta 10)
- PRMT6 (protein arginine methyltransferase 6)
- MDP1 (magnesium dependent phosphatase 1)
- CENPM (centromere protein M)
- CTDSP1 (CTD small phosphatase 1)
- CENPO (centromere protein O)
- RNF7 (ring finger protein 7)
- KPNA5 (karyopherin subunit alpha 5)
- H1-6 (H1.6 linker histone, cluster member)
- ZNF362 (zinc finger protein 362)
- DUSP22 (dual specificity phosphatase 22)
- PRIMPOL (primase and DNA directed polymerase)
- PRR3 (proline rich 3)
- RELCH (RAB11 binding and LisH domain, coiled-coil and HEAT repeat containing)
- LCORL (ligand dependent nuclear receptor corepressor like)
- RPLP1 (ribosomal protein lateral stalk subunit P1)
- ZBTB43 (zinc finger and BTB domain containing 43)
- PLK1 (polo like kinase 1)
- SON (SON DNA and RNA binding protein)
- HACD1 (3-hydroxyacyl-CoA dehydratase 1)
- TMCO6 (transmembrane and coiled-coil domains 6)
- MADD (MAP kinase activating death domain)
- NRM (nurim)
- GID8 (GID complex subunit 8 homolog)
- MACC1 (MET transcriptional regulator MACC1)
- BCAS2 (BCAS2 pre-mRNA processing factor)
- ARHGEF28 (Rho guanine nucleotide exchange factor 28)
- N4BP2 (NEDD4 binding protein 2)
- PEMT (phosphatidylethanolamine N-methyltransferase)
- TBC1D32 (TBC1 domain family member 32)
- GINS2 (GINS complex subunit 2)
- ATXN7 (ataxin 7)
- PRKCG (protein kinase C gamma)
- FAAP24 (FA core complex associated protein 24)
- HIF1A (hypoxia inducible factor 1 subunit alpha)
- ZBTB39 (zinc finger and BTB domain containing 39)
- SP2 (Sp2 transcription factor)
- MAGEF1 (MAGE family member F1)
- NAA50 (N-alpha-acetyltransferase 50, NatE catalytic subunit)
- FKTN (fukutin)
- NDST1 (N-deacetylase and N-sulfotransferase 1)
- MYO7B (myosin VIIB)
- HERC3 (HECT and RLD domain containing E3 ubiquitin protein ligase 3)
- IKZF5 (IKAROS family zinc finger 5)
- FAT4 (FAT atypical cadherin 4)
- CNTRL (centriolin)
- FAM234B (family with sequence similarity 234 member B)

Low expression (99):
- FTL (ferritin light chain)
- PIP (prolactin induced protein)
- OSTM1 (osteoclastogenesis associated transmembrane protein 1)
- LZTS1 (leucine zipper tumor suppressor 1)
- ANGPTL4 (angiopoietin like 4)
- FN1 (fibronectin 1)
- FGB (fibrinogen beta chain)
- NIPA1 (NIPA magnesium transporter 1)
- DMD (dystrophin)
- COX7A2 (cytochrome c oxidase subunit 7A2)
- IFI30 (IFI30 lysosomal thiol reductase)
- GNPTAB (N-acetylglucosamine-1-phosphate transferase subunits alpha and beta)
- C1orf52 (chromosome 1 open reading frame 52)
- HMBOX1 (homeobox containing 1)
- TPK1 (thiamin pyrophosphokinase 1)
- JPT1 (Jupiter microtubule associated homolog 1)
- DTWD2 (DTW motif tRNA-uridine aminocarboxypropyltransferase 2)
- CARD19 (caspase recruitment domain family member 19)
- SLC38A12 (solute carrier family 38 member 12)
- UBTD1 (ubiquitin domain containing 1)
- CDC42EP3 (CDC42 effector protein 3)
- ADGRE2 (adhesion G protein-coupled receptor E2)
- SLC31A1 (solute carrier family 31 member 1)
- GATA2 (GATA binding protein 2)
- LCP1 (lymphocyte cytosolic protein 1)
- VGLL4 (vestigial like family member 4)
- CEMIP (cell migration inducing hyaluronidase 1)
- PRMT2 (protein arginine methyltransferase 2)
- PEX16 (peroxisomal biogenesis factor 16)
- MIER2 (MIER family member 2)
- GRAMD2A (GRAM domain containing 2A)
- ABHD4 (abhydrolase domain containing 4, N-acyl phospholipase B)
- NRBF2 (nuclear receptor binding factor 2)
- RCN1 (reticulocalbin 1)
- COL14A1 (collagen type XIV alpha 1 chain)
- NDFIP1 (Nedd4 family interacting protein 1)
- NRIP1 (nuclear receptor interacting protein 1)
- ADCY6 (adenylate cyclase 6)
- EPHX4 (epoxide hydrolase 4)
- BSDC1 (BSD domain containing 1)
- FASTK (Fas activated serine/threonine kinase)
- SMIM19 (small integral membrane protein 19)
- RNF13 (ring finger protein 13)
- TPP1 (tripeptidyl peptidase 1)
- ZNF503 (zinc finger protein 503)
- ICA1 (islet cell autoantigen 1)
- MARCKSL1 (MARCKS like 1)
- PDE3B (phosphodiesterase 3B)
- MAX (MYC associated transcriptional regulator X)
- TAF1D (TATA-box binding protein associated factor, RNA polymerase I subunit D)
- HERPUD1 (homocysteine inducible ER protein with ubiquitin like domain 1)
- TM7SF3 (transmembrane 7 superfamily member 3)
- MSLN (mesothelin)
- WWC3 (WWC family member 3)
- GLMP (glycosylated lysosomal membrane protein)
- DNAJC22 (DnaJ heat shock protein family (Hsp40) member C22)
- IFITM3 (interferon induced transmembrane protein 3)
- STX1A (syntaxin 1A)
- PDCD2L (programmed cell death 2 like)
- ZEB1 (zinc finger E-box binding homeobox 1)
- ZNF658 (zinc finger protein 658)
- SPPL2B (signal peptide peptidase like 2B)
- IL13RA1 (interleukin 13 receptor subunit alpha 1)
- ZNF580 (zinc finger protein 580)
- TSPAN3 (tetraspanin 3)
- GDF15 (growth differentiation factor 15)
- DERPC (DERPC proline and glycine rich nuclear protein)
- CIAO2A (cytosolic iron-sulfur assembly component 2A)
- PSEN2 (presenilin 2)
- ERICH5 (glutamate rich 5)
- TMEM222 (transmembrane protein 222)
- MLXIPL (MLX interacting protein like)
- DOHH (deoxyhypusine hydroxylase)
- HBA1 (hemoglobin subunit alpha 1)
- MCOLN3 (mucolipin TRP cation channel 3)
- SGK3 (serum/glucocorticoid regulated kinase family member 3)
- MYO18B (myosin XVIIIB)
- VPS54 (VPS54 subunit of GARP complex)
- YPEL5 (yippee like 5)
- C6orf47 (chromosome 6 open reading frame 47)
- CYBA (cytochrome b-245 alpha chain)
- CBR1 (carbonyl reductase 1)
- PEX26 (peroxisomal biogenesis factor 26)
- POLR2M (RNA polymerase II subunit M)
- PRKCSH (PRKCSH beta subunit of glucosidase II)
- RAB24 (RAB24, member RAS oncogene family)
- GLRX (glutaredoxin)
- PTTG1IP (PTTG1 interacting protein)
- METTL22 (methyltransferase 22, Kin17 lysine)
- CD63 (CD63 molecule)
- MNX1 (motor neuron and pancreas homeobox 1)
- SLC25A16 (solute carrier family 25 member 16)
- MARCKS (myristoylated alanine rich protein kinase C substrate)
- FAM124A (family with sequence similarity 124 member A)
- CCDC15 (coiled-coil domain containing 15)
- ABTB1 (ankyrin repeat and BTB domain containing 1)
- CDS1 (CDP-diacylglycerol synthase 1)
- CDKN1A (cyclin dependent kinase inhibitor 1A)
- CALU (calumenin)

Set: Torasemide
An N-sulfonylurea obtained by formal condensation of [(3-methylphenyl)amino]pyridine-3-sulfonic acid with the free amino group of N-isopropylurea. (Chemical Entities of Biological Interest Ontology, CHEBI_9637)
Link: https://pubchem.ncbi.nlm.nih.gov/compound/41781
